Tgfβr Improved Cell-Based Therapies GSE115137 1
Homo sapiens, Enrichr library RNAseq Automatic GEO Signatures Human

Study: GSE115137
Set type: genes differentially expressed between conditions of a GEO RNA-seq study

Up-regulated or higher (250):
A1BG ABHD17A ABL1 AC000089.3 AC004386.4 AC004980.9 AC006014.8 AC007365.4 AC009245.3 AC013470.6 AC018755.16 AC022182.2 AC097374.2 AC145212.2 AC234582.2 ACAP3 ADA2 ADM5 AGAP9 AGPAT1 AHI1 AL161905.1 ALDH8A1 AMACR ANAPC5
ANKRD19P ANKRD2 APBA3 ARHGAP45 ARHGEF35 ARL17A ATP8B3 BCL11A BCRP2 BCRP3 BP-21201H5.1 C17orf100 C1GALT1 C20orf144 CACNB3 CATSPERT CCDC106 CCDC50 CCL22 CCZ1B CEND1 CFAP44 CH17-12M21.1 CH17-64J14.4 CLBA1
CLEC18A COL2A1 COL4A5 COL4A6 COL6A1 COPG2 CPSF1 CRELD1 CST3 CTA-963H5.5 CTB-50L17.10 CTC-575D19.1 CTD-2576F9.1 CTD-2623N2.3 DAMA-236L13.20 DNAH5 DNAJC30 EEF1A1P10 EEF1A1P12 EEF1A1P13 EEF1A1P14 EEF1A1P17 EEF1A1P19 EEF1A1P22 EEF1A1P24
EEF1A1P25 EEF1A1P29 EEF1A1P3 EEF1A1P30 EEF1A1P33 EEF1A1P38 EEF1A1P8 EEF1A1P9 EEF1GP5 ERCC5 F8A3 FLYWCH2 FTH1P11 FTLP2 FTLP3 FZD1 GAPDHP63 GFER GFI1 GLB1L GLUD1P3 GSTZ1 H2BC12L H2BC18 H2BC21
H2BC4 H3P6 H4C16 H4C9 HCG4B HLA-G HLA-J HLX HMGB1P3 HMGB1P8 HNRNPA3P12 HYAL3 IFI27L1 IHO1 IRF2BP1 ITM2A KIF25 KLRF1 KYAT3 LDHAP4 LIN7B LMF1 LPAR1 LRRC24 LRRC37A3
LRRC73 LTBP1 LTK MAN2B1 MT-ND3 MT-ND5 MT-ND6 MTCO1P2 MTCO1P22 MTCO1P53 MTCO2P12 MTCYBP18 MTND4P12 MTND4P35 MTND5P11 MTND6P4 MTRFR MYH11 NAT14 NDUFA10 NKD1 NMRAL1 NMUR1 NOVA1 NPM1P39
NTN1 OAZ2 OLFML3 OVCA2 PABPC3 PDE7B PDGFRL PDIA3P1 PIWIL2 PKMP1 PLCH2 PLD3 PLK2 PLPP1 PLPP2 PPIAP11 PPP1R16A PRCC PRR14 PTGER4 PXDNL QRICH2 REX1BD ROBO3 RP1-34B20.21
RP11-111F5.5 RP11-12M9.4 RP11-146N23.1 RP11-234A1.1 RP11-261C10.7 RP11-305M3.2 RP11-347C18.1 RP11-36C20.1 RP11-408P14.1 RP11-466H18.1 RP11-512F24.1 RP11-51F16.8 RP11-544O24.2 RP11-553P9.1 RP11-680G24.4 RP11-697E2.6 RP11-734J24.1 RP11-983G14.3 RP5-1057J7.1 RPL13AP25 RPL13P12 RPL15P3 RPL24P2 RPL39P5 RPL3P2
RPL3P7 RPL4P6 RPL7AP28 RPL7AP6 RPL7AP66 RPS29 RPS2P48 RPS3AP47 RPS3AP49 RPS3AP5 RPS4XP14 RPS4XP22 RPSAP12 RPSAP54 RTEL1-TNFRSF6B RTL8C SDHAF1 SERTAD3 SNAI1 SNX32 SPATA22 SPESP1 SPHKAP SRL STX1B
TBC1D29P TEKT4 TEKT4P2 TIMCCP1 TMEM120B TMEM161A TMEM232 TMEM80 TPI1P1 TPRN TPT1P4 TPT1P9 TRAPPC4 TTYH1 UBBP4 URM1 WDR18 WLS ZDHHC11 ZNF266 ZNF385D ZNF428 ZNF771 ZNF837 ZSCAN30

Down-regulated or lower (250):
A2M, ABCC11, ABCC3, AC004231.7, AC008810.1, AC009022.1, AC009487.6, AC013461.1, AC026348.1, AC092651.1, ACER2, AD000091.3, ADCY5, ADGRD1, ADORA1, AL135745.1, ALDH1A2, AMPH, ANKRD1, ANKRD40, APCDD1L, ARHGAP5, ARHGAP8, ARMC10P1, ATF3,
ATP11A, ATP11C, ATP13A3, ATP6V1B2, B3GALNT1, BEND7, BEX1, C11orf52, C1DP1, CARMIL1, CBS, CCDC144A, CCDC162P, CCDC3, CCDC47, CCDC68, CD163L1, CD4, CEBPZ, CELF5, CELSR1, CHI3L1, CHST3, CLEC18C, CLIP2,
CMTM8, COBLL1, COL6A5, COL8A2, CORO2A, CPD, CPVL, CREG1, CRISPLD1, CTD-2063L20.1, CXCL14, DAAM2, DCAF4, DCLK1, DNAH2, DNAJC19P9, DPY19L2P4, EDEM1, EFR3B, EMB, ENDOD1, EPCAM, EPDR1, ESF1, FAM186B,
FAM241A, FAM81A, FARP2, FEM1B, FERMT1, FLI1, FLNB, FMN1, FNBP1L, FPGS, FRAS1, GBP4, GCNT4, GJC1, GNA14, GNPTAB, GNS, GPX3, GRAMD2A, GTF2H2C, GUF1, HAPLN4, HIF1A, HLA-H, HRNR,
IL19, IL20RA, INMT, IP6K3, ISM1, JMY, KCNMB4, KCNS3, KDSR, KIAA0040, KIAA1671, KLF15, L3MBTL4, LACTB, LACTB2, LAMA1, LDLRAP1, LIAT1, LILRB5, LINC02210, LRRC32, LRRC37A, LRRC58, LTN1, LYPD6,
MAGEE1, MARK1, MCTP2, MEGF6, MFGE8, MOSMO, MSC, MSLN, MST1L, MYBPH, MYLK3, MYT1L, NCAM1, NDE1, NDN, NMNAT2, NMNAT3, NOM1, NOMO3, NOP56P1, NPTXR, NQO2, NRIP3, NRROS, NUFIP2,
NUTM2D, OSMR, OSTF1P1, OSTM1, OTUD4, PALMD, PAPSS2, PCDH1, PCNX4, PDE10A, PDE8B, PDE9A, PDLIM1, PLCXD1, PLPP7, PLXDC1, PLXNA2, POLE4, POSTN, PPFIBP1, PPM1K, PPP2R2B, PROX1, PSPHP1, PTGER3,
PTPRD, PTPRE, RAD1, RAP1B, RAP1GAP, RBPMS2, REN, RERE, RICTOR, RIF1, RNF180, RP11-1070B7.1, RP11-1070B7.2, RP11-1070B7.3, RP11-136C24.3, RP11-159J3.1, RP11-174O3.1, RP11-460N11.2, RP11-619A10.1, RP13-39P12.2, RP4-682C21.2, RP4-734P14.4, RPRD1B, RRAGD, RRM2B,
SGPP1, SH3GL2, SHOX2, SLC12A7, SLC29A1, SLC2A3, SLC31A2, SLC35A3, SLC38A11, SLC47A1, SLC7A7, SLCO3A1, SNX10, SOHLH2, ST3GAL6, STAG3L4, STXBP2, STXBP5, SVIP, SYNM, TBC1D2, TGFBR1, THBS2, THBS4, THNSL2,
TLCD4, TLDC2, TLR4, TMBIM1, TMC1, TMEM179, TMEM192, TMEM229B, TMEM50A, TNFSF9, TRMO, TSHZ2, TTC9, TXNRD1, USP32P1, UTP25, VPS26A, WRN, XG, ZBTB10, ZFAND5, ZNF100, ZNF423, ZNF488, ZNF600
